Screen: Cell-essential genes in TOV-112D
Species: Homo sapiens
Database: BioGRID ORCS
Description: Genes with a Scaled Bayesian Factor (BF) greater than 0 were identified as fitness genes (hits) for this cell line in this CRISPR screen. The modified BAGEL analysis computed gene-level BFs by the sgRNAs by averaging them instead of summing them. A 5% FDR threshold was used.
Cells: TOV-112D (Ovarian Cancer Cell Line)
Setup: Timecourse, 14 Days
Phenotype: cell proliferation
Library: Human CRISPR Library v.1.1 (CRISPRn, knockout, Cas9)
Format: Pool, negative selection
Genes scored: 17995
Analysis: BAGEL
Hit criterion: Score.1 (Bayes Factor) > 0.0
Study: Behan FM (2019), PMID 30971826

Hits (1818):
RPL31, H2BC3, TBCB, DDX49, SF3A3, RACK1, MED20, PCYT1A, MAK16, PCID2, PUF60, EIF3D, RUVBL2, GTF2A2, CDC27, TIMM9, MCM2, THOC5, COPS2, RPLP1, EIF3B, PSMB6, EEF2, HNRNPK, SNRPD2,
TUBGCP6, LSM7, LSM3, LSM2, LRR1, KIF23, KIF11, IPO13, IARS1, HSPE1, HSPD1, H2BC7, GTPBP4, GTF2B, GPN2, FAM86B1, ESPL1, EIF6, EIF4E, EIF3F, EIF1AX, EEF1A1, DYNC1I2, DHDDS, DDX56,
CTDP1, CSE1L, CPSF3, COPB1, CKAP5, CDK1, CDC7, CCT6A, BCL2L2-PABPN1, AURKB, ATP6V1A, ATP6V0D1, ATP6V0C, ATP5F1A, ATP2A2, ARL2, ALG2, AARS1, YBX1, YARS1, XRCC6, XAB2, WDR77, USP39, UBL5,
UBE2M, UBE2I, UBA52, TUBB, TOP2A, THOC2, SRSF3, SRP54, SPC24, SNRPG, SNRPF, SNRPE, SNRPD3, SNRPD1, PRELID3B, SF3B5, SF3B3, SF1, SEC61A1, RSL24D1, RRN3, RRM1, RPS8, RPS7, RPS3,
RPS29, RPS28, RPS23, RPS21, RPS19, RPS15A, RPS15, RPS14, RPS12, RPS11, RPP25L, RPL5, RPL37A, RPL36A, RPL36, RPL34, RPL32, RPL30, RPL3, RPL24, RPL23, RPL22, RPL21, RPL19, RPL18A,
RPL17, RPL15, RPL13, RPA3, RGPD6, RCC1, RAN, PSMG4, PSMC2, PSMB4, PSMB3, PSMA6, PRPF38A, PRPF31, PRMT1, PRELID1, PPIL2, POLR2L, POLR2B, POLR2A, POLD1, PLK4, PLK1, PHB2, PHB1,
PGAM4, OGT, NPIPA5, SNU13, NEDD8, NDC1, CIAO3, NAA50, MFN2, MFAP1, MED11, ORC6, NCBP1, SPC25, RPL27A, NOP58, TSLIG1, POLR1F, DBR1, NIFK, RPS4X, DAD1, LYRM4, LSM5, ACTR10,
RPL26, NUP133, TUBA1B, SEC13, CHMP4B, TBC1D3F, SRP19, LCE1E, PCNA, ARIH1, RANGAP1, PRPF19, RPS5, HEATR1, NARS1, GTF2E2, SARS1, PSMA2, NOL6, VPS18, TRAPPC1, COPS5, ERCC3, RIOK1, SNUPN,
GINS1, NDUFB7, RHEB, UTP4, TRAPPC3, NOP16, POLR3B, RCL1, HSPA9, TANGO6, MED6, SNRPA1, WDR33, NDUFA13, EPRS1, COPB2, DTL, NUS1, NUTF2, NRF1, MED14, CCNK, ABCB7, CCT3, MARS1,
BIRC5, MYC, IMP3, CENPM, SUPT5H, VARS1, RPL8, RPS20, POP1, RBMX, TARDBP, SAE1, RPLP2, EIF4A1, LAS1L, TICRR, LTO1, MED27, SRSF7, POLR2F, GTF2E1, NOB1, ARFRP1, CENPA, NSA2,
H2AC14, POLR2H, DHX9, TRIAP1, CCNH, RTCB, SART3, SACM1L, KAT8, LONP1, PPWD1, HAUS5, POLR2C, CDK9, PPP1R8, UFD1, TUBG1, HNRNPL, CDT1, SNAPC3, MCL1, ATL2, FCGR1BP, SF3B1, GINS4,
DCTN4, PSMD2, TRNT1, LUC7L3, ANAPC10, PLGLB2, SIN3A, RPL11, PHAX, PSMA3, CDC16, HYPK, BRD4, RPP38, GGPS1, NUP214, TWNK, DYNLRB1, ACTR2, WEE1, DKC1, TUBGCP4, NUP50, H2AC17, IGBP1,
RPL7, NCBP2, GINS2, POP4, IPO11, RBX1, POLR3K, TOP3A, METTL16, PRPF40A, MED4, EIF4A3, NAT10, NOP56, CARS1, H3C13, PMPCB, RBBP8, ATP5F1D, SF3B6, ARPC4, PKMYT1, MDN1, RHOQ, POLR3A,
GNL3, ATP5PB, PSMD3, BYSL, GRPEL1, CHMP2A, MED28, COPS8, ATP5PO, RBBP4, CDC20, SS18L2, FARS2, SRSF11, GUK1, EXOSC9, DDX21, SNAPC5, DHX37, CAPZB, GET3, MCM5, LARS1, ABCE1, LSM4,
GAK, UBTF, PSMB5, WDR75, FNTB, MTG2, RFC4, PCBP1, ALG14, DHX15, VPS28, WDHD1, SSU72, EXOC3, SRSF2, PSMA7, ATR, ANAPC1, U2AF1, INTS9, ALDOA, BPTF, MARS2, PRC1, PPP1R12A,
RPP21, GEMIN8, CDC45, RPLP0, RFC5, CCND1, YJU2, RPL23A, DDX27, ELOB, GABPA, GNB1L, CCT4, TTC27, SCD, SNRPB, TTC1, LAMTOR3, RPS18, EXOSC4, XRCC5, NPLOC4, UPF1, ISG20L2, QARS1,
TCP1, EXOSC6, ELL, DDX41, NIP7, CSTF3, SNRNP200, PRPF38B, SSRP1, RRP9, SOD1, SNRNP25, TIMM10, ANKLE2, RIOK2, ERH, SMU1, BUB3, TAF1B, MRPL55, RPSA, RPL12, EIF2B4, CDC123, POLD2,
NRDE2, CDK11A, TAF12, MCM3AP, PNPT1, CLP1, WDR18, INCENP, NDUFC2-KCTD14, FBXO5, PDCD7, ZPR1, RAE1, TRMT112, SRBD1, RAB1A, MRPL36, TBCA, CRNKL1, XRN2, PSMD11, RPL18, PFN1, CIAO1, WDR43,
EIF2S3, AQR, AAMP, CIAO2B, NUP155, DMAP1, VCP, PSMD12, NAPA, EXOSC3, VPS25, GEMIN6, GTF3C2, BRIX1, DHX16, CHAF1B, LSG1, SLC7A6OS, DDX47, EIF5A, MEPCE, TXNL4B, POM121C, DUT, EXOSC8,
PWP2, HAUS1, PAFAH1B1, NUMA1, MRPL34, TONSL, TSG101, POLR2M, SYS1, BRF2, SFPQ, CCNA2, SMC4, MRPS21, DDX39B, SNRNP70, CDIPT, SDE2, TFIP11, UTP15, KARS1, SUPV3L1, ELP4, SRRT, BCAS2,
NDUFB9, PSMG3, AFG3L2, SPOUT1, TIMM13, ELP1, MARCHF5, FARSB, CHCHD4, NDUFS2, ICE1, VMP1, YAE1, WDR1, HJURP, DDX18, PSMA1, TRAPPC2, MAD2L2, POP5, RABL2A, INTS11, BUD23, CLNS1A, RABGGTA,
COPA, RSL1D1, ATP6V1B2, UQCRFS1, DDX20, RPS24, CCT8, HCFC1, ATP6V1G1, COG3, CMTR1, CHEK1, DONSON, EIF2B3, WDR24, DDX54, POLR2D, RBM22, TXNL4A, TUT1, SF3A2, RPS9, RABGGTB, POLR2I, PAK1IP1,
NUP88, NUDT21, KPNB1, FARSA, ERCC2, EIF3I, DDX10, PRAMEF6, GEMIN7, EIF3M, CCT7, NUDC, GEMIN4, UPF2, SLC35B1, RPA2, TPR, VPS16, GLE1, TRA2B, NSF, SPDL1, PSMB7, RPF2, EFTUD2,
CTNNBL1, CTCF, TRAPPC8, NELFCD, SF3B2, TSR2, MOCS3, RRS1, RPS16, TSR3, MED31, CENPE, RNPS1, RRM2, DIMT1, ZBTB17, ABT1, TOPBP1, PAM16, TPX2, SCFD1, PSMC6, ZNF335, PMF1-BGLAP, POP7,
NOC2L, POLR1B, MBTPS1, POLR3C, GPN1, WDR70, EAPP, NGDN, EIF2B5, MRPL41, LSM11, TOMM70, POLD3, NKAP, RPAP1, MRPL38, EIF4G1, CPSF2, PRP4K, PRMT5, HTATSF1, ATP5F1B, PABPN1, DDX59, RPS27A,
WDR12, NOL9, PRPF4, SYMPK, BCL2L1, RPL4, SUZ12, PLRG1, RUVBL1, FDX2, CHAF1A, CUL3, NUP85, ALG1L1P, EXOSC2, RPL10A, DDB1, MRPL28, TTI2, U2SURP, NUBP1, TACC3, TOE1, H2BC9, RPL35,
NOL7, DNAJA3, RPL6, PNN, UTP25, ATP6V1D, ATP5PD, PPP1CB, TUBGCP3, RPS13, CRCP, PSMD6, POLR1C, PRIM1, EIF2B2, POLR2E, CHMP7, GTF2H2C, NDUFS5, WDR82, RPS19BP1, NDUFB3, MRPS34, MAD2L1, NVL,
SLU7, SRPRA, LCE2A, ZBTB11, PPP2R1A, RNPC3, RPA1, TUBGCP2, UXT, CCT2, TPT1, MASTL, GRWD1, TNPO3, COPE, LETM1, DTYMK, EIF3E, LCE1F, RTEL1, SSBP1, SUPT16H, OPA1, BMS1, NOM1,
PSMD7, EEF1G, U2AF2, RPL13A, ORC1, DHX8, TRAPPC11, NUP43, SNAPC4, RBM17, NEDD1, TIMM22, SEH1L, ATP5MG, NPAT, ANAPC4, TTI1, RBBP5, CDC73, UTP11, HAUS7, PSMD14, FNTA, SFSWAP, MRPL43,
TOMM22, CDC5L, CNOT3, ATP6V1H, CENPW, TTF2, NUCLEOLIN, EIF3CL, H2BC4, HNRNPH1, CDC6, TXN, USP37, NUBP2, MRPL10, TOP1, TAF1C, ALG1, PPIL4, POLRMT, NDUFAB1, NPM1, RFC2, SNRNP40, NUP205,
ANAPC2, RPL35A, RNF113A, ARMC7, ECT2, SPCS3, GGTLC2, SDAD1, HNRNPU, SKP1, TRMT5, EXOSC7, RINT1, ESS2, YKT6, DYNC1H1, HAUS3, TEFM, PSMD13, LTV1, PPP4C, CENPN, SNRNP27, SEM1, GEMIN5,
TP53RK, BRF1, FCF1, TRAPPC5, CNOT1, UTP20, COPZ1, COG8, TMEM242, HARS1, THOC7, IFITM3, CCT5, MCM4, SDHC, KNL1, RBM42, CWC22, DNM2, MIOS, ACIN1, RFC3, USPL1, SLC25A3, MZT1,
YJU2B, BOP1, DSN1, COA5, MTREX, PRPF8, PES1, TFB2M, ACSL3, UTP6, ISCU, INO80, NDOR1, KIF4A, DHX36, SF3A1, CDK12, NDUFC2, SMS, RPL27, NOL8, KRTAP5-10, NOP14, POLR3E, HMGCR,
POLA2, FAM32A, NDUFS1, SNRNP35, RBM14, SRF, RMP24, PTPN11, NUP153, RPS6, ATXN10, SMARCA5, TAF7, TRRAP, WDR36, DPH3, MTPAP, MPHOSPH10, ELAC2, GTF3C1, POLR2K, SAMM50, RRP7A, MRPL46, PSMA5,
PSMC3, DAP3, MRTO4, TUBA1C, KRTAP5-11, NHP2, GTF2H4, CHERP, RBMXL1, NAA38, NUF2, RNF20, ZC3H8, KRTAP5-6, BCLAF1, SRRM1, ZNF407, CTU1, COX17, DHFR2, HINFP, PTTG1, ALG11, CLASRP, THG1L,
TAF1, GTF3C3, PSMD1, MRPL21, DDX42, MRPS14, DDOST, NDUFC1, NMD3, PIK3C3, E4F1, EXOC2, RNMT, SNAPC1, CLTC, CENPK, LRRC37A3, GAR1, NCAPG, PPA1, CFAP298, CTNNB1, CDC37, TOMM40, GRB2,
RAC1, SMC5, MRPL50, GABPB1, SNW1, PYURF, VPS35, MRPS35, MTBP, SEC61G, MRPS25, METTL17, EXOC1, PNO1, POLE, TFAM, EIF1, RPL14, GTF3C4, NUP160, PFDN2, FAM50A, PMPCA, GOLGA6A, GTF2H1,
ELP2, SMC1A, WDR3, GTF2F2, FECH, ATP6V0B, TMEM183A, RRAGA, UBB, THOC3, TARS1, CDC26, WARS1, INTS4, MRPL32, CEBPZ, NOL10, POLR2G, SRSF1, MRPL45, CXXC1, EED, PAF1, TMEM258, GPS1,
MPRIP, RRP1, NELFA, SETD1A, MRPL23, MRPL44, NDC80, UBA1, SMG5, KRTAP9-4, GPKOW, TIMM23, CFAP20, PDCD11, MRGBP, CSTF2, ALYREF, PYROXD1, COX6B1, NOP53, STX18, IK, CCNB1, GINS3, DHFR,
RPS2, RNF168, KANSL2, H2BC11, VARS2, VIRMA, RPL38, CHMP6, NMT1, AKIRIN2, ELOC, H2BC13, DHX38, ATP6V1C1, NOP10, PMF1, RAD51, ETF1, FIP1L1, POTEJ, MED26, TIMELESS, WDR25, NAA15, SON,
FTSJ3, MCM10, EIF2S1, GARS1, RNGTT, RBBP6, PGS1, PISD, MBTPS2, AP1S2, H3C14, H2BC15, PSMA4, MCM3, MYBBP1A, PCF11, MTOR, SRFBP1, DCTN5, RPL28, THAP1, VPS53, NDUFA11, AARS2, INTS1,
ILF2, EXOSC5, KRR1, CMPK1, LAMTOR2, RNF8, ARGLU1, SEC16A, PRPF18, PRPF6, PTDSS1, NLE1, GMPS, MCM7, WDR5, NUFIP1, DCTN3, AHCTF1, SF3B4, AFG2B, AFG2A, ELP3, BCS1L, GPN3, MRPL9,
PKM, PSMC4, RPP40, RBM25, MSTO1, GPHRB, ILF3, PRPF3, BCCIP, WBP11, H2BC6, MRPS22, CDS2, ANAPC5, GFM1, MAGOH, TIMM29, ISCA2, PIK3R4, AATF, TMX2, FAM25A, CSNK2B, NSL1, SNRPB2,
SNF8, GEMIN2, SMC2, DDX3X, MAT2A, TELO2, CCDC86, DPY30, NOTCH2NLA, RBSN, ARMC5, TRAPPC2L, MRPS30, SMG6, MED18, DNAJC17, GBF1, DNAJC9, RAB35, DCTN6, HIGD2A, NDUFA3, QRSL1, MAX, RAMAC,
MED9, PPP1R2, TRAF2, ZBTB35, LRPPRC, TUBGCP5, GTF3C5, TMA16, THOC6, KPNA2, ANLN, ZCCHC9, POLR3F, CRLS1, ACTR6, BTF3, PGRMC2, NELFB, TSLIG3B, CENPL, NAA10, RANBP2, PGGT1B, ZNHIT6, TGS1,
ECD, TBL3, RPF1, RPN2, NUP62, ATP5PF, RPP14, DNTTIP2, SEC61B, MRPS27, ASH2L, RBMX2, TBCD, DEXI, NCAPH, ATP6V1E1, TSEN2, CCDC59, NFYC, OGDH, PDSS1, NDUFB1, NDUFS8, GMPPB, CACTIN,
SRCAP, CAMLG, CRCT1, INTS2, YEATS4, OSBP, RTF2, MICOS10, USP10, TAF5, CEP55, RPTOR, ZRSR2, DDX24, MRPL39, TAF10, ZNG1A, 729574, SYF2, CCDC174, COG7, RARS1, VPS29, PDRG1, PDCD6IP,
FSAF1, VPS39, UTP18, PABPC1, ZNF511, PRDX1, ZNF285, VCY, PSMB2, MRPL37, TRAPPC13, ZRANB2, CUL2, COXFA4, BACC1, NDUFB4, ZNF207, TRIM49D1, PELP1, RCC1L, SUPT6H, DCTN2, OIP5, CIAPIN1, NAPG,
IPO7, SRP9, ATP6AP1, URI1, PFDN6, KRTAP4-11, MCMBP, H2AC12, RPS10, TAF6, BNIP1, SPRTN, UBA2, TAMM41, COG1, EEF1B2, ELP5, INTS8, GLRX5, HNRNPC, NOL11, PRR13, SNRNP48, POMP, MRPS5,
EWSR1, HMGCS1, MCM6, RTRAF, TSEN34, LGALS9, LIN9, HAUS6, DDX46, CINP, NUP98, PPIE, ST3GAL1, DGCR8, YARS2, LCE1A, RPN1, VHL, INTS3, SBNO1, PHF5A, GTF2F1, NDUFA6, LCE2C, SPCS2,
DROSHA, INTS7, NOP2, WTAP, ZNF574, MRPS24, GNL3L, DMAC2, CHD8, ARL4A, NDUFA9, TEX10, CTU2, DHX30, SSX4, SCAP, NOPCHAP1, MRPS6, MRPS10, NFRKB, MRPS18C, FLCN, NOL12, LAMTOR1, SLC25A38,
SLC25A5, AK4, CNOT7, YY1, TIMM44, HSCB, LIN52, UQCRC2, ISY1-RAB43, TAF1A, MED21, RBM19, NAA20, CTDNEP1, GTF3A, EIF2S2, MRPL3, CCNL1, GOSR2, NSUN4, NELFE, MRPS11, CDC42, KRTAP4-8, UBE2L3,
FRG2C, MCRS1, MRPS28, ARCN1, LSM6, COX7B, WAPL, SCO2, SSB, RMP64, IFNL2, COPS4, AGAP6, SUGT1, SPDYE1, PSMC1, POLE2, LCE2D, ZNG1C, MRPS17, FDXR, THOC1, BANP, MRPS18A, H2AC16,
SAP18, GPHRA, POLR3D, MT1E, UQCRC1, PTPMT1, PI4KA, ATXN7L3, ZNF622, PARS2, TSR1, TMA7, TMEM126B, BAK1, SRP14, PSMC5, RPUSD4, ISY1, RPP30, BUB1, SLC39A7, PREB, MTIF2, TUFM, MVK,
H3-4, MRPL35, TRIM37, MRPS26, RAD1, MMS22L, CENPC, MED17, NCAPD3, PCBP2, CPSF1, FERMT2, POLR1A, RBM8A, USP17L5, XRN1, TAF2, MRPS2, ATG4C, ATP2B1, SCGB1C1, RPS25, VPS54, GGTLC1, FNBP4,
SUDS3, BTAF1, ARPC2, POLA1, RTF1, DNAJC8, NDUFA10, AIRIM, PDE12, MRPL22, COX5A, HMGA1, SAP30BP, MIS18BP1, PPP1R14B, MCTS1, EIF5, H2AC6, HAUS4, MRPL20, H2AJ, RRP15, PRDM10, MLST8, VPS37A,
NUP35, INTS10, GET4, NDUFA8, EIF5AL1, DHX33, RPAP2, USP36, GLRX3, ENY2, PSMD8, GCSH, USP8, TARS2, ACTR1A, TTF1, IARS2, ZMAT5, PTCD3, SBDS, COX20, KAT5, RPL7L1, EZH2, PTMS,
MED1, NDUFA5, SGO1, TADA2B, SLC6A8, F8A3, EIF3C, MED7, MRPL16, PPIA, RAD21, MRPL18, COQ2, CENPT, INTS5, RARS2, TRIM49, ITGAV, EGR2, PRAC1, CENATAC, PSMB1, PGK1, WDR7, SPOP,
GSTA5, RUMY4, RSPH9, ANAPC11, VPS41, ORC5, SSX3, TOR1AIP2, PHIP, ARPC3, RPAP3, KRTAP5-1, SKA1, TRMT10C, GNL2, DDX6, DDX28, EIF5B, CDC23, COG4, COPS6, POLR1G, NUDCD3, ATP5MGL, ACLY,
IPPK, NCAPH2, NKAPD1, HAUS8, DLST, FAF2, TOMM20, EBNA1BP2, ATP1B3, MRPL48, HIRA, UVRAG, HSD17B10, EXTL3, MRPL11, BUD31, MTO1, ALG13, PFDN1, KRTAP5-8, TAF13, SDHD, CDK7, MRPS23, EHMT2,
RAD17, TAF1D, DUXA, RRP12, LSM10, METTL14, DDX1, NARS2, MED29, ISCA1, UQCRB, ERVW-1, ZNF830, H2BC8, DOHH, STRADB, STIL, XAGE3, CHTF18, MNAT1, FAM168A, ATP5ME, SMG1, SLBP, LENG8,
BMF, PTBP1, OSBPL11, USB1, SRPRB, MRPL24, SPNS1, NDUFS7, SNRPC, DMAC1, DDX5, YWHAZ, TIPIN, PA2G4, MRM2, RLIM, FAM204A, MRPL17, SASS6, COX6C, HEATR3, RER1, CHCHD1, POM121, ANXA8L1,
DR1, MRPS33, NUP93, POLG, VPS13D, ZNF730, RPL26L1, SNAPC2, THAP11, NDUFB8, ZNHIT1, TCERG1, LDHA, DPCD, ATRIP, VTI1B, NDUFAF1, OSTC, RPE, KRTAP12-4, ACTR8, WARS2, UBE2NL, NFS1, COX6A1,
POU2F1, CKS2, XPOT, DRD5, CEPT1, DIS3, SOD2, YJEFN3, GTF2IRD2B, EXOC8, AURKAIP1, UBR4, FCGR1A, NDUFAF4, HSP90B1, PPRC1, TMEM50B, MRPL58, BUD13, UBA3, CRIPTO, KCNJ9, RPL36AL, EIPR1, PRORP,
VMA12, WDR74, SRP68, PAIP1, UBE2C, NIPBL, KANSL3, CYC1, YPEL3, SLC38A2, MED30, GET1, PSMG1, RNF4, NAE1, NBAS, HIKESHI, ESF1, EIF3J, RFT1, EIF3K, MED8, NACA, SHOC2, UNC45A,
OXA1L, AKR1B15, ZCRB1, TLK2, KTI12, PAPOLA, SKA2, ZNRD2, ALG10B, ARL1, LRRK2, TFAP2D, PGAM1, EIF3G, RBM33, ZNF212, ATAD5, GTF2H3, SSX5, RAB1B, SMARCE1, ACTG1, URB2, UTP14A, RBM10,
RACGAP1, TIMM50, TRMT6, CENPI, OTOP1, UTP3, PTK2, CELSR2, SNAPIN, UBE2D3, BUB1B, GATB, CRKL, PAXBP1, DDX52, PTTG2, KRTAP4-2, CEP85, RHOA, EIF1AY, ZNF236, SLC25A26, CYCS, ZNF608, MTFMT,
HUS1, AK6, HAP1, IMP4, RANBP1, CHCHD2, UQCR11, ATP6V1F, PWP1, MOB4, XYLT2, RFWD3, INTS15, OSGEP, FBLIM1, XPO1, USP7, ZNF143, CFAP97D1, ENDOG, CWC25, MRPL15, GTPBP8, TXNRD1, NAA25,
WBP4, CCDC107, KRT86, CSTF1, TRAF3, IQCB1, ZNF658, GTSE1, USE1, UQCRQ, WDR55, TAF8, MRPL27, RMND1, SLC7A5, KRTAP5-3, RASSF4, GOLT1B, PRPF39, HAPLN2, PPP1R7, F2R, OLA1, ZNF492, AIFM1,
ZBTB2, CPSF6, DHX35, MANF, AK2, HEPN1, SUGP1, ELF2, HMGB3, WDR59, RHOC, MIS18A, RAD51C, TSEN54, NKAPL, TRAIP, KRTAP21-1, BCL2L12, KLC2, VPS33A, HUWE1, MRPL54, BORA, COG2, CHORDC1,
FDX1, EMC3, FREY1, H2BC18, H2AC20, DYNLL1, VKORC1L1, CDK5RAP3, CXCL2, ZWILCH, AP2S1, AURKA, RTN4IP1, KDM8, SCYL1, NECTIN4, GPR61, CPSF4, ZNF382, NASP, NSMCE3, HSPA8, MRPL19, ID2, PRUNE1,
HIGD1A, SIGLEC11, H2AC25, FAM91A1, FXN, RTTN, PPIAL4G, BRI3, PRB1, ATP13A1, AP2M1, UBA6, LIN54, NME6, DDA1, HOXA9, H2AC18, HSPA5, ATP1A1, FAHD2B, EXOSC10, KNTC1, VEZT, NGRN, MRPL14,
COQ3, NUTM2F, TUBB2B, GPRASP3, NDUFB11, MATN4, BANF1, RBM48, KIF18A, ORC4, LTF, ATP5MC2, DIDO1, EIF3A, CDIN1, GLTP, GSTA1, DDX23
